Organism: Homo sapiens
Source: BioGRID ORCS
Library: Human CRISPR Library v.1.1 (CRISPRn, knockout, Cas9)
Format: Pool, negative selection
Genes scored: 17995
Analysis: BAGEL
Hit criterion: Score.1 (Bayes Factor) > 0.0
Study: Behan FM (2019), PMID 30971826

Hits (1291):
SEM1, SF3B5, SF3B6, SARS1, RRM1, RPS8, RPS28, RPS20, RPS14, RPS12, RPL37A, RPL34, RPL3, RPL21, RPL15, RPA3, RGPD6, RAN, PSMD12, PSMB6, PSMB4, PSMB3, PSMA6, PSMA2, PRPF38A,
PRPF19, POLR2F, POLR2B, POLR2A, PHGR1, SNU13, NAA38, KRAS, HMGCS1, H2BC15, H2BC7, FAM86B1, EIF4A3, BCL2L2-PABPN1, ABCE1, XAB2, VPS28, UBL5, TICRR, SPC24, SNRPG, SNRPE, SNRPD3, SNRPA1, SMU1,
TUBGCP4, CDC27, MYC, CCT3, CTDP1, NAPA, MED30, SRSF3, SNRPF, PRELID3B, PHB2, RPL8, RPL31, BIRC5, DHDDS, RPL26, VCP, SRP54, RPL23, SEC61A1, EIF1AX, RPL13, ECD, SF3B3, PUF60,
AURKB, RPL5, ISCU, NEDD1, MAGOH, SPC25, WEE1, POLR2C, TSG101, SNRPD1, HINFP, MED11, RPA1, H2BC9, DYNC1I2, FAU, RPL30, PSMD11, H2BC3, VPS25, RPS21, PSMA3, LSM5, GPN1, CDC7,
PSMD6, CENPM, RPL19, MED6, SF3B4, TUBGCP3, SBDS, KIF18A, ANAPC10, UBE2I, MED28, IGBP1, OGT, PSMD13, HAUS6, HAUS3, HSPA9, CDT1, IARS1, RPS15, PSMA7, NUTF2, RPL17, NARS1, PSMD3,
KIF11, RPS3, PHB1, PKMYT1, RPS23, ARL2, CDK1, RPL18A, POLD1, LSM7, DHFR, CTNNB1, CHEK1, CNOT3, RPAP1, CHMP2A, RPS7, FZD5, RPS11, RPS19, SS18L2, NPLOC4, CCT8, PLK1, RPL11,
GINS1, ALYREF, CDC16, PGD, RPL27A, PCNA, RPLP1, HAUS1, YRDC, POLR3A, POLR2G, SNW1, MTBP, UFD1, RPL38, MAT2A, MED20, RPL7, CTR9, COPB2, RPL36, COPB1, RBM14, RPL32, SUPT5H,
SRSF1, SNRNP25, TIMM13, MAK16, SDAD1, HNRNPK, SUPT16H, PRPF31, RBX1, RPS4X, EEF2, POLR3B, IPO13, RPS16, RUVBL2, IPO11, THOC2, MDN1, INTS11, GPN2, MZT1, RSL24D1, SMC4, EDF1, AQR,
TANGO6, POLR1F, ESPL1, RANGAP1, PDCD7, LSM2, EFTUD2, PSMC4, NCBP1, GINS2, SF1, CCND1, DTL, CARS1, MCM7, NRF1, RPL10A, PLRG1, CHMP6, PPP1R10, LSM4, UBTF, U2AF1, NSF, BCAS2,
SRSF2, MAD2L1, ORC6, NUF2, PRIM1, BRF2, GTPBP4, RPL7L1, UXT, RPS5, RHEB, CDC23, YARS1, STRAP, TUBG1, ARF4, DUT, RPS15A, NCBP2, PSMB2, PRELID1, KLF5, YJU2, WDR33, MED4,
UBA52, PRC1, EIF2S3, BORA, DARS1, ABCF1, CRNKL1, CSE1L, RBMX, BUD23, USP39, TRAPPC3, SKP1, CDC5L, POLR2E, PRPF8, MED31, BANF1, ATP6V1B2, ZBTB35, PTPN23, TRMT112, ERH, CKAP5, NUP93,
RPL23A, SLC4A7, ATP2A2, CCNK, ZBTB11, TTC1, USPL1, KIF23, RPS27A, POLR2K, SNRPD2, TYMS, EIF4A1, PAFAH1B1, RBBP6, GINS4, SLU7, CENPC, UPF2, KPNB1, SEC13, TUBGCP5, KRTAP5-10, PSMB1, UFC1,
BCL2L1, ANAPC1, QARS1, PSMA1, KRTAP4-11, DBR1, CDC42, PPWD1, CDC45, NIFK, PSMB7, EIF2B3, PSMC6, EIF2B4, TUT1, CLP1, SEC61G, MCM2, COPA, RPS9, CFAP298, CDC20, IMP3, ISG20L2, PPP1R12A,
ZNHIT2, EIF3D, NUP133, TXNL4A, RPL12, LTO1, HAUS5, H2AC14, HNRNPL, HAUS4, EIF3F, TUBA1C, SART3, LARS1, POLA2, HEATR1, EFL1, NEDD8, NUP88, WNT7B, GNL3, FDPS, KAT8, TOP2A, VARS1,
TSR2, URI1, RACK1, MED27, MARS1, NCAPG, EPRS1, PSMA5, CDC73, PRPF38B, BUD31, KARS1, NUS1, LAMTOR3, RPL14, DHX15, EIF2B2, CDC123, EIF3I, RPL35, DDX47, SSU72, PSMD2, SIN3A, H3-4,
DNM2, SPOUT1, HAUS7, TNPO3, MED18, CIAO3, POLR2I, CLNS1A, SUPT6H, H2BC4, SFPQ, SDE2, YPEL5, CENPN, PSMC3, RNPC3, POLR2L, H2BC11, SF3A2, RBM22, PSMA4, RASA4, DONSON, MED22, PSMD4,
SRSF7, POLR2D, FTH1, RPL24, DHX16, LCE1E, LONP1, AKIRIN2, TCF7L2, RPL18, TUBGCP2, CENPK, ANAPC2, TFIP11, TIMELESS, H2BC18, ATP6V0D1, CDC26, PSMB5, CCT7, EIF2B5, COPZ1, CENPE, CCT2, ACTL6A,
WDR43, SACM1L, SNRNP200, RPA2, POLR2H, POLR3F, CPSF3, COPS6, NASP, RPS25, ADAR, EIF3A, EIF4G1, BRIX1, GOSR2, PRPF4, PSMC5, WDR70, KIN, UTP20, RPAIN, SCAP, RPS6, SF3A1, RPLP2,
EIF3B, SNF8, RPS2, TXNL4B, NDC80, NRBP1, INCENP, UPF1, MED17, PDCL2, DHX37, INTS8, SNRNP35, COPS5, LSM3, SMC2, GARS1, CDCA8, PPP4C, SF3A3, NUDT21, INTS9, CHAF1B, INTS2, EIF2S2,
EIF2S1, GTF2B, LUC7L3, LRP5, RIOK1, SAMM50, NUP160, TTC7A, ATP6V0C, RAD51, CSNK2A1, NSL1, RRP15, EFR3A, PSMD14, RPF2, RRM2, TBC1D3F, DIMT1, NUP205, SNUPN, RPS13, NIP7, CTCF, RACGAP1,
ZNF207, SCD, CCNA2, PFDN2, SLC35B1, NVL, AAMP, KIF4A, POP5, PSMD1, TRIM49D1, MTREX, PHAX, TAF1A, CCT5, WLS, ERCC3, CXCL11, EIF3G, DDB1, EIF4E, OPA1, SNAP23, NUP98, EEF1A1,
INTS3, PPP1CB, NAA15, CPSF2, UBE2D3, LTV1, AKR1B15, MCM3AP, ARCN1, DHFR2, POLE2, H2AC16, ANAPC4, RNF113A, GBF1, SNRNP27, BUB3, FUBP1, ZCCHC9, RAC1, CDK11A, EIF1, CRCP, SENP6, CLTC,
RPL27, AHCTF1, MAX, EIF3E, RPL13A, PAF1, DDX6, TOP1, CDK7, BDP1, POLD3, DTYMK, KLF3, SRP19, RPLP0, MFAP1, PMF1-BGLAP, ATP1A1, AARS1, SSX4, FBXO5, GGTLC2, SRBD1, DHX9, H2BC13,
SSRP1, SAP30BP, VPS4B, PWP1, CDK2, INTS4, POMP, SF3B2, RNF4, ANKLE2, ZRSR2, MASTL, NUBP1, GTF2A2, PCF11, ALG11, VCY, NUCLEOLIN, SPDL1, CENPL, ERCC6L, DYNC1H1, YWHAZ, RRS1, AFG3L2,
INTS6, ACTR2, TOPBP1, POLA1, PSMD7, SNRNP48, PCID2, RTF2, MED12, TRAPPC8, COPS2, RAE1, KRTAP9-4, CENPW, DDX56, GRPEL1, SASS6, RPAP2, PLK4, CNOT7, ABCB7, BMS1, CACTIN, TAF1, HAUS2,
PMPCA, CHAF1A, GSK3B, KCMF1, 729574, KANSL2, PPAN, PABPC1, GPS1, HSP90B1, GPKOW, SMARCB1, UBB, IFITM3, DSTN, RPL28, UBA1, U2AF2, ELOC, RNGTT, AK6, CSTF3, HSPA8, H3C13, PPIL2,
GTF2E2, SNAPC2, PRAMEF6, SNRNP70, IFNL2, CCT6A, BRF1, RIOK2, CSDE1, GNL2, LYRM7, PSMG4, TONSL, DDX39B, HNF1A, CDK4, DDX59, NMD3, MBD3L3, CSNK2B, RABGGTB, H2AC15, POLR2M, NOL10, DHX8,
RBBP5, ATP6V1E1, NOB1, POM121C, SNRPB, VIRMA, THOC5, ADSL, RPL7A, SNAPC4, SLC9B1, TAF1C, ELL, NAT10, ELOB, DCTN2, SUPT4H1, CDK6, PAM16, MED14, WDR26, ARIH1, NUDT4, ALG2, MFN2,
GTF2H1, ATP6V1H, RNPS1, TARS1, NUP85, SNAPC1, RUVBL1, RPS18, MRGBP, PNISR, UQCRB, COXFA4, TTC27, HMGCR, SETD1A, PTTG1, NUP214, HPR, BRD4, RTF1, TTI2, MRTO4, RPL6, RAD21, COPS4,
GPN3, FARSA, NCAPH, SAP18, DDX54, THOC7, KMT2D, UBAP1, SKA1, NOL6, EIF5B, CDC40, KDM5C, TTF1, POTEM, RCL1, PDRG1, NUP43, EIF5, MALL, ZNG1A, CTPS1, UMPS, VCX2, DDX10,
RPS24, ZPR1, PSMC1, TUBB, USP8, KRTAP5-8, ACTR10, NOP14, ANAPC5, NSA2, SLC25A3, RPS10, NOP58, UBA5, FKBP1A, GOLGA6A, CENATAC, ETF1, IK, NCAPG2, FTSJ3, UQCRFS1, VPS18, ICE1, ORC1,
XRCC6, MT1E, HCFC1, LCE2B, SYF2, WDR82, RNF20, E2F1, ATP6V1G1, NOL8, CRCT1, CLSPN, TAS2R46, NPAT, POLR3K, POTEJ, WNK1, BUB1B, MEPCE, CYFIP1, PRPF18, ENSA, DDX20, CYCS, AATF,
USP12, SMNDC1, ELOF1, HIRA, ADSS2, DNAJC9, DNAJB6, NFYB, TOP3A, NCAPD3, BAZ1B, PISD, ATP6V1F, LSM6, MCM3, GMPPB, COPE, IL3, PDPK1, EIF3CL, FARSB, TPT1, RPF1, PPP1R2, NRDE2,
PES1, COPS8, INTS12, WAPL, RBM17, CAB39, PPA1, GABPA, ZNF407, DYNLRB1, USP17L5, RPL4, ECT2, WARS1, SMARCA4, METAP1, KRTAP5-11, DDX18, RBMX2, HSPE1, H2AC17, YEATS4, CUL3, TUBGCP6, PPIL4,
MCMDC2, POLR1C, PGAM4, ACACA, MST1, POTEF, NFYC, NOP16, DR1, POLR1A, EXOSC3, RCC1, GMPS, TMED10, SLC39A7, MPHOSPH10, MED9, NKAP, PCBP1, INTS7, TCEAL7, H4C11, NLE1, GINS3, BANP,
OGDH, SOD1, RABGGTA, UBE2H, NOL12, NDUFA5, VMP1, ATP6V1D, KRTAP5-6, RBM25, SKA2, ATXN10, PRMT1, POLR1B, H2BC5, NRAS, UTP15, SART1, UAP1, ARPC3, GTF3A, XAGE3, GFPT1, TPR, TAF12,
CSNK1A1, MCM6, EWSR1, SMC3, SNRPB2, SLC12A7, WDR77, H2BC8, SKIL, PPP1R8, PMF1, CHKA, SKIC8, CNOT1, FNBP4, KANSL3, MCRS1, RPL22, EXOSC9, SLC7A6OS, CWC22, LCE1F, TCERG1, EAPP, WDR3,
IFNA21, KRTAP9-6, USP10, RRP12, SMG6, SMC6, PRP4K, MRPL34, METTL14, ING3, RRP9, SNAPC3, PDCD11, USP37, NUDC, DROSHA, VDAC1, FBL, ESS2, SLC35A3, TAF1B, SMG1, PRAMEF5, HTATSF1, RAB7A,
RARS1, ISY1, H3C14, PIH1D2, G3BP2, PYROXD1, RBM39, RSL1D1, POLR1H, HGS, PSMG2, NOL7, PSMD8, HSPE1-MOB4, UXS1, RPL35A, EXOSC6, NDUFB7, ZNG1C, SGO1, CENPI, LSM11, KNL1, RAD17, TIPIN,
TIMM44, TARDBP, SKA3, ARL4A, CDK9, TTK, CPSF6, NPIPA5, DDX49, NDUFS5, POP1, RFC5, TRIM28, MIS12, U2SURP, DSN1, SDHC, RBM28, KRT86, PFDN6, SRSF6, PABPN1, HNRNPM, SLC7A1, GRK2,
METTL16, UTP25, PTP4A1, RPP30, RFC4, WBP11, PDAP1, FSAF1, RPP14, PWP2, DBF4, ZNF830, SMC1A, PNO1, EIF6, CHMP7, VAMP4, LCE1A, METTL18, JUNB, MVD, GON4L, SLF1, DDOST, TRIAP1,
DGCR8, SRSF10, DMRTC1, SUDS3, ERVW-1, GTF2H2C, CNGA1, ANGPTL3, TINF2, RPSA, TAF10, DNAJC11, CYB5R4, PRPF6, FASN, WDR75, IL18, SPRTN, PALS2, ESRRA, CHERP, ZNF143, ARGLU1, CRISP1, MED29,
ANAPC11, TUBA1B, USP36, WASF2, BYSL, POLR3E, ZMAT5, HAUS8, GAK, XRCC5, ENTPD7, RBM26, LIMS3, GTF2IRD2B, ENY2, NOC2L, KDELR3, EIF3C, SNRPC, POLR1E, TOMM40, THOC3, PPP3CB, DMAP1, SCAF11,
MAGEB6, DEFB129, RHOQ, AFG2A, SERP1, DYNLL1, ACAT1, ISCA1, ZNF335, DDX46, ZCWPW2, PAXBP1, DUXA, C9orf85, RBBP4, AFG2B, GCNT3, HNRNPC, GTF2H2, DPAGT1, EIF4G2, SRRM1, NRBF2, SUCLA2, POLD2,
BMPR2, RAB6A, CD47, AP1S2, CHD8, MIB1, SCGB1C1, IARS2, PPP2R1A, BPNT2, LETM1, RMP64, MMS22L, KRTAP4-5, CKS2, WDR5, BCAT1, SURF6, XRN2, CCT4, PAK1IP1, UPK3BL1, TFAP4, PCDHB14, CIAPIN1,
ZBTB17, HSPA5, DDX41, DCTN3, NOM1, URM1, GNL3L, GMNN, DVL1, LSM14A, HEATR3, TAF1D, QRSL1, SRP9, ELP3, EBNA1BP2, DEXI, ILF3, GTF2F2, NDUFV2, PNN, ACTR3, PSMG3, CEP85, BKGD,
PHF5A, CHCHD4, PPIL1, RBBP8, C19orf53, HYOU1, RFC3, SPINT2, EXOSC7, LSM10, ZNF213, NCAPH2, TRAPPC2, WAC, PRPF3, GPR61, EDC4, SON, STIL, CEBPZ, UBE2D2, PSMG1, DNTTIP2, ZNF85, BRD2,
CNEP1R1, VTI1B, YTHDC1, MED26, BET1, ATP6AP1, DHX38, WDR36, UBR4, YTHDF2, UTP18, MED19, SMG5, NDE1, ILRUN, CDC6, ZNF486, PPP1R3A, DAD1, SVBP, DLG5, MSMO1, TOMM7, BRAP, WNK3,
RBM42, TTI1, ARHGEF7, NEK7, ZNF429, ACLY, WASL, RRP7A, ZZZ3, SLC39A10, KIF20A, KRR1, CYP4V2, FIP1L1, MESD, CDC37, POLR3C, DEFB125, TGS1, SEC61B, EIF4H, DDX24, SMARCA5, VPS37A, INTS1,
LCE2C, LCOR, TBCD, F9, ADGRG4, RTRAF, H2BC6, SGO2, FBXW11, NOP56, PPP1R7, DPH3, AURKA, ATP5F1A, NOTCH2NLA, DAP, USP17L10, ZC3H3, NME2, HJURP, SLC25A26, GNAQ, UBE2C, ZNF658, RPGRIP1L,
INTS5, ATP6AP2, DCTN5, TAF7, KGD4, INTS10, SMARCE1, ARID2, ZNF574, ZNF689, EED, EIF1AY, TRRAP, ZNF148, DDX21, LSG1, TRAPPC11, XPO6, SPCS3, S100G, CHORDC1, RRAGC, MCM5, NMT1, NCKAP1,
NAPG, POLE, RRAGA, TUT7, RNF145, H3-3B, NGDN, ZNF662, VCX, OCIAD1, METTL17, NSMCE4A, NSMCE2, COX7B, SUGP1, NUP107

Screen: Cell-essential genes in HPAF-II
Genes with a Scaled Bayesian Factor (BF) greater than 0 were identified as fitness genes (hits) for this cell line in this CRISPR screen. The modified BAGEL analysis computed gene-level BFs by the sgRNAs by averaging them instead of summing them. A 5% FDR threshold was used.
Cells: HPAF-II (Pancreatic Adenocarcinoma Cell Line)
Setup: Timecourse, 14 Days
Phenotype: cell proliferation
